Organism: Homo sapiens
Source: Enrichr library LINCS L1000 Chem Pert Consensus Sigs
Set type: genes differentially expressed after treatment with a drug or compound
Resource: https://maayanlab.cloud/sigcom-lincs/#/Download

Up-regulated or higher (247):
HSD11B1, HHEX, LSS, PFKL, S100A8, HMG20B, APMAP, ERBB2, GATA6, PRG2, ST6GAL1, C2CD5, ECI1, PGD, ANG, FGR, GABRE, PGC, CLN3, RHOB, PLK1, S100P, INSIG2, FDPS, PIK3C2B,
GM2A, CREBL2, SLC25A1, LYST, APOLD1, NGRN, FASN, CDKN1B, GLDC, LMO2, SERPIND1, ACSL3, ADH1B, STC2, SCGB1D2, TYRP1, SRD5A1, ACO2, SFTPB, ATP5PD, ATP6V0D1, FAM53C, AKR1B10, YPEL5, MCOLN1,
KCTD3, CEACAM5, MSMO1, HMGCS1, S100A9, TFEC, MNS1, GALNT12, ACAT2, SH3BP4, CD93, TECR, CDK5RAP3, MAFB, SCD, KCTD12, ERG, EIF1AY, GSTA4, SCNN1A, DPYSL2, ABLIM1, TGFBR2, DEPP1, PROM1,
RBP4, CPA3, C5AR1, GRN, RNF128, SOX11, NSDHL, ELOVL6, HMGCR, GPX3, SLC2A6, PAK1, XYLT1, BBOX1, CEP57, DBI, CYB5A, LASP1, DDX3Y, PRMT2, DUSP4, TMSB15A, ALDH3A2, FGG, BTG1,
TACSTD2, MANSC1, CLU, ACSL1, CDC25C, SPC25, EVL, ERG28, SQLE, CRABP2, INSIG1, ACLY, CYP1B1, DNAJA3, DHRS3, SLPI, IMPA2, AAMDC, CXADR, TMEM97, CALCRL, ARG1, SORL1, CDH5, PDZK1IP1,
SMARCA1, MAP4K4, CEACAM6, AKR1C4, TIMP3, MS4A3, KDM5D, TMT1A, CRYBG1, NQO1, FRAT2, SYBU, CHI3L1, ID4, IL1RN, CSTA, SLC1A1, CFB, RAB13, IL7R, DAPK1, LGR4, TOX3, MVD, CLCA2,
SREBF2, SOX9, PPL, LRIG1, PIP, GPX4, TACC2, ANOS1, EBP, LDLR, KRT1, MAN2B1, VWF, ADIPOQ, CLIC3, CYP51A1, SCGB2A2, CES1, AGTR1, FDFT1, IDH1, LYZ, TARDBP, PTX3, MGST3,
DIO1, GOT1, FABP4, LIPG, SFTPA2, LEPR, HSD17B7, POR, DSG1, VAMP1, IKZF1, RAD51AP1, CBX1, PBX1, FADS2, AZGP1, SPARC, DACH1, LTF, F5, PDZK1, SIDT2, LPIN1, DHCR7, PNN,
TM7SF2, GAL, ATP9A, GLUL, TLR4, MREG, PNPLA3, SULT1C2, MGP, CD52, PLVAP, NEU1, SC5D, FBP1, RABEP2, G6PD, EMP2, SARAF, FADS1, UGT2B28, E2F2, DAB2, TFPI, SLIT2, KRT15,
RPS4Y1, POSTN, FAM117A, SLC11A2, IDI1, TM4SF1, SQSTM1, PDLIM1, BAG6, IGFBP2, MARCKS, GPATCH8, DHCR24, RP2, GPC3, FBXO11, ACOX2, ATP1A1, VAT1, CRISP3, LIMCH1, LGALS4

Down-regulated or lower (246):
ABCA1 ABCG1 ABL1 ACTC1 AGPAT5 ALDH5A1 AMIGO2 AMPD3 ASPA ATP1B2 AXL BAG2 BCL3 BET1 C1QBP C2CD2 CA2 CADM1 CAPZA1 CCT6A CCT8 CD9 CDC20 CDK2AP1 CDK6
CEBPZ CFAP298 CHGB CHORDC1 CHST11 CLTC COCH COL4A5 COL5A1 COL6A2 COPS5 CPM CPOX CRYAB CUX1 CXCL8 DHRS7 DIO2 DLC1 DNM1L DNM3 DNPH1 DNTTIP2 DOCK4 DUSP5
EDN3 EDNRA EGR1 EIF1AX EIF2S3 EIF4A1 EIF5A EIF5B EMX2 ERBIN ETS1 EXOSC4 F2RL1 F3 FABP5 FEZ1 FHL2 FRZB FXYD1 GADD45A GFPT2 GGH GMNN GSDME HAMP
HBD HDDC2 HEY1 HIVEP2 HLA-DRA HLA-DRB1 HMBS HNRNPL HOXA10 HOXC10 HOXD1 HPGD HSPA12A HSPA8 HSPB8 HSPH1 ID1 ID3 IDH3A IER3 IFRD2 ILK IPO5 ITM2A JUNB
L1CAM LAMA2 LAMC2 LARP6 LCP1 LPAR1 LTBP1 LUM LYN LYPLA1 MAGEA12 MAGEA3 MAGEA6 MBP MCL1 MCUR1 MMP11 MOXD1 MRPL3 MSX1 MT1F MT1M MTERF3 MTIF2 MXRA5
MXRA8 MYBPC1 MYC NAA15 NFAT5 NLRP2 NRCAM NUP153 NUTF2 NXN ODC1 OSR2 P4HA2 PAK1IP1 PAQR6 PDE10A PDE9A PDGFC PEG3 PFKFB3 PFN2 PHLDA1 PLAT PLAU PLSCR3
PLTP PMAIP1 PMEPA1 POLR2I PPBP PPIB PPIF PPP1R14B PPP3CA PSMA4 PTRH2 PUDP PUS7 RAMP1 RBP1 RCAN2 RCN2 RELB RELN REXO2 RHOBTB3 RIMS3 RIOX2 RMDN1 RNF167
RRAS2 RRS1 RTCA RXYLT1 RYR1 SACS SELENOW SEMA3B SEMA3C SERPINE1 SIK1 SLC16A1 SLC26A2 SLC2A1 SLC35F2 SLC39A4 SLC7A1 SLC7A5 SLN SMAD1 SMC1A SMOX SMS SMURF2 SNAI2
SNAPC1 SOCS3 SPART SRC SSPN SSR1 SSR3 SST STEAP1 STEAP3 SYNDIG1 SYT1 TAX1BP3 TCEAL9 TCP1 TDG TFPI2 TGFB1 TGFB1I1 TGIF1 TIMM9 TMEM176A TMEM176B TMEM50B TMEM51
TOP1 TRAF5 TRAM1 TRIB1 TRIP10 TSLIG3A TSPAN4 TSR1 TYMS UBA6 VDAC1 VWA1 WDR3 WDR43 WFDC1 WT1 WTAP XPOT ZMYM2 ZNF146 ZNF652

Gene list: R-96544
